Organism: Homo sapiens
Source: Enrichr library Diabetes Perturbations GEO 2022
Set type: genes differentially expressed in disease samples or models against controls
Resource: https://appyters.maayanlab.cloud/#/Gene_Expression_T2D_Signatures

Down-regulated or lower (192):
MAT1A, GUCA1B, B2M, NRG2, MGAM2, BCL2L2-PABPN1, BRS3, HMOX1, CABP5, OR5AU1, IL1R2, CRHBP, HTATIP2, KRT20, KRT9, ITGAM, ADAP1, MUC13, LOXL4, ALOX12B, FCAMR, ALOXE3, SLC22A24, RPP25, GDF15,
MLIP, FAM153B, PROP1, SEMA3E, S100Z, COXFA4L2, ITGB3, FER1L6, GFY, SYNDIG1, KRT23, PAPPA2, SPHKAP, FAM163A, HLA-B, VDR, UAP1L1, KRT24, DHX58, LCN2, TREM1, DCAF4L2, SPATA18, ENTHD1, TTLL8,
APCDD1L, CHGB, OR4F17, FXYD5, B3GNT9, HLA-F, CGB7, ABCB4, TMEM176A, TSKS, HLA-E, HAO1, PNLIP, PGR, CPLX2, LONRF3, SLC28A1, KRT25, ZAN, TMOD1, BAIAP2L2, SF3A2, CBR3, KRT12, PCSK5,
ITPR3, RASGRF1, SERTM1, PTHLH, CRH, CPNE6, MUC3A, DNAH8, GJB4, GJA3, PCDHGC5, MYO1A, B3GNT3, PDE10A, MROH5, ABCB11, SCRT1, MEIOB, TMEM176B, CORO6, HLA-A, FAM153A, COTL1, IL13, CCR9,
CPNE8, STXBP6, VGF, LRRC53, CATSPERH, TPPP2, PPP2R2C, PKD1L1, KRTAP5-1, KLK3, MOGAT2, MUCL1, TRIM40, IAPP, WEE2, PCDHB4, OTOGL, RNASE7, AGT, OR1G1, POPDC3, SLC22A1, CUX2, G6PC2, GPR158,
RAB44, DAPK2, CRTAC1, AKAIN1, CHD5, DNAJB8, CHST4, HLA-C, REG1B, KRT26, SELP, PRSS37, MTNR1B, MUC12, IL15RA, GUCY2D, PLCE1, SYTL5, MYOM1, PMEL, KLF9, NLRC5, OR3A2, CA10, CDKN2A,
RLBP1, TEX38, GPAT3, SERPINA6, ABCB1, SGCZ, SIGLEC16, MUC22, MUC16, TSTD2, ADAM21, PPP1R1A, SCN4A, MUC5AC, FAP, FBXO39, KRT40, TYRP1, HGD, PCDHA8, NPTX2, PSG2, KRT7, PARVG, TRIM55,
NPY, PRSS3, GLT1D1, NAT16, REG3A, C1QTNF1, MUC2, DDX60, OR1D5, LGI3, SMOC1, GSTA1, ADGRG3, RNASE13, FUT5, MYBPC2, CLDN2

Set: GSE67543 FetalvsAdult AlphaCells Hs Islet
Study: GSE67543
